Silenced gene: GPRASP1
Species: Homo sapiens
Database: CM4AI KOLF21J CRISPRi Gene Perturbation Atlas, Harmonizome

Up-regulated genes (324):
ABI3, ACE, ACP7, ACRBP, ADGRB1, ADM2, AGAP2, AGGF1, AIFM3, ALK, AMT, ANKRD39, ANKRD54, APOL5, APOL6, ARHGAP30, ARID3B, ASIC4, ATF7IP2, ATP10B, ATP10D, BAIAP2L1, BEGAIN, BTG2, BTN3A2,
C10orf143, C17orf100, C17orf113, C17orf75, C19orf12, C19orf38, C1orf162, C1R, C4orf36, C6orf52, C6orf58, C7orf78, C8orf48, CA7, CACNG2, CBLN1, CBY3, CCDC127, CCDC25, CCDC47, CCL17, CCNI2, CD164L2, CD200R1, CD70,
CDKN2A, CELF3, CEP120, CFAP119, CHAD, CHD5, CHRNG, CLCNKA, CLDN11, CLIP4, CLMN, CLUH, CNGA1, COL6A1, CRY1, CXCL16, CXCL17, CYSRT1, DAPL1, DCLK3, DDX25, DGAT2L6, DNAAF19, DNAJC3, DOCK10,
DORIP1, DQX1, DRD2, DRG2, DRICH1, EBF4, EIF2A, EIF5AL1, ELMO3, EMC2, EPCIP, ERO1B, ESPL1, ETV7, EVPL, FAM133A, FAM13C, FAM181B, FAM50B, FBXO4, FGF10, FGF8, FITM1, FNDC7, FOXP2,
FRMPD3, FZD1, FZD6, GABRA4, GABRR1, GAN, GASK1B, GBP4, GC, GDPD4, GFAP, GGACT, GGT5, GH2, GLB1L, GLIS1, GNGT2, GPNMB, GPR137B, GPR63, GPR75, GRAMD1B, GREP1, GUCY1A2, GUCY2D,
GUF1, H3-7, HAMP, HAPLN2, HARS2, HCN2, HEMK1, HGF, HIGD1B, HIGD2B, HILPDA, HTATIP2, HTR6, ICE1, IDI2, IGIP, IL12A, ITGA4, IVD, KCNE5, KCNH3, KCNJ11, KCNJ8, KCNRG, KCNS1,
KCTD19, KHNYN, KLHL31, KLHL32, KLHL41, KMO, LANCL3, LBP, LECT2, LIPH, LOC124904542, LRRC56, MAMDC4, MAP3K6, MARCHF9, MCOLN1, MDK, MFNG, MGP, MICALL2, MICOS13, MIF, MOG, MORC3, MUC1,
MUC6, MYBPHL, MYCBPAP, MYEOV, MYH3, MYO18B, MYOCD, NANOS3, NAPSA, NAT16, NBPF12, NDRG2, NDST4, NT5E, NUDT18, NUDT9, NUTM1, NUTM2A, OPTC, OR1F1, OR2A5, OR52N4, OTX2, P3H2, PCDH19,
PCDHA6, PCDHA7, PCDHGB2, PCDHGB7, PCSK9, PDE6B, PENK, PFKFB1, PGLYRP1, PHF8, PHOSPHO1, PLCH2, PLGLB1, PNMA6A, PNMA8C, POLR2J, POLR2J2, POU2AF3, PPP5C, PRDX1, PRDX6, PRR7, PSPN, RASGEF1C, RBM24,
RBM46, RFESD, RFPL2, RFXANK, RHCE, RHOF, RHOQ, RNASE4, ROBO1, RPF1, RPL19, RRAS, RSPH6A, RUNDC3A, RUNDC3B, SAP25, SCAMP3, SCARF1, SEC24B, SEMA3G, SEPTIN4, SEZ6L, SGO1, SHROOM1, SLC22A7,
SLC4A10, SLC5A9, SLC7A14, SMIM41, SMTNL1, SPAAR, SPATA22, SPESP1, SPOCK2, SRL, SRSF5, STK31, STK38, SUGP1, SULT4A1, SVEP1, SYDE2, TAS2R46, TCL1B, TDRD6, TDRD7, TECRL, TERB1, TESK1, TESPA1,
TGFBR3L, TIGD6, TMC3, TMEM138, TMEM175, TMEM190, TMEM218, TMEM81, TMPRSS11A, TNNC1, TPRX1, TPTE, TRAPPC2B, TRIM21, TRPC5OS, TSKS, TSLP, TSR3, TTC33, TTLL10, TUBA1B, TUBGCP6, TXNDC15, UAP1L1, UBXN6,
UMPS, UPK2, VASH1, VAX1, VCX3B, VN1R1, WBP2NL, WDR12, WNK4, WRAP53, ZBTB47, ZC3H14, ZDHHC1, ZFP36, ZFP69, ZKSCAN4, ZNF140, ZNF181, ZNF365, ZNF541, ZNF804B, ZNF836, ZPLD1, ZSWIM8
